Set: Deltaline
Species: Homo sapiens
Database: Enrichr library LINCS L1000 Chem Pert Consensus Sigs
Set type: genes differentially expressed after treatment with a drug or compound
Resource: https://maayanlab.cloud/sigcom-lincs/#/Download

Up-regulated or higher (246):
ABCC4, ACTB, ADGRF5, ADIRF, ADORA2B, AHCY, AHNAK2, AK1, ALOX5, ANGPT1, ANXA6, AP1S1, AQP1, AQP3, AQP4, ARHGEF6, ASS1, B4GALT6, B4GAT1, BAHCC1, BEX3, BEX4, BMP2, BTG3, BZW1,
C1QBP, CA12, CA2, CBX6, CCDC86, CCNA2, CCNF, CD1A, CD1B, CD1E, CDCA4, CDK5R1, CHI3L2, CHN1, CHP1, CHPT1, CHST2, CIRBP, CKB, CLCA4, CLNS1A, CNIH4, CNPY3, COL6A1, COL6A2,
CTSE, CX3CR1, CXCL8, CYP4B1, DAAM2, DHFR, DLAT, DLC1, DLD, DLG5, DNAJA3, EGR3, EI24, EIF5, EIF5A, ELAVL1, FA2H, FABP7, FARSA, FCGBP, FN1, GABRA5, GABRE, GATAD2A, GINS1,
GLUD2, GNAS, GNMT, GPA33, GRPEL1, GSTM3, GUCY1A1, GULP1, HAVCR1, HEY1, HIRA, HMBS, HMG20B, HNRNPM, HOXC6, HOXD1, HPGD, HSPA1A, HSPA2, HSPB8, ID1, ID3, IGSF3, IMPA2, INPP5A,
ITGA3, ITPKB, JAM3, KCNN2, KCNS3, KLHL21, LARGE1, LIMCH1, LMNB1, LMO3, MAGEA3, MAGED1, MALL, MAP3K5, MAP7, MAVS, MCCC1, MCM5, MFSD12, MICAL2, MID1, MID1IP1, MMP3, MS4A12, MTF2,
MUC2, MYBPC1, MYL9, NEBL, NEFM, NETO2, NFKB1, NGRN, NKX2-1, NKX3-1, NOLC1, NPM3, NR4A2, NREP, NRN1, NTRK2, NVL, OLFM1, OLFML2A, OXA1L, P3H2, PADI2, PAEP, PCDH9, PCGF3,
PCLAF, PDAP1, PGAM1, PHLDA2, PKIA, PKM, PLAC8, PLAT, PLAU, PLK1, PLP1, PLPPR4, PMP2, PON3, POPDC3, PPIF, PPP5C, PRKCA, PRPF4, PRTN3, PTPN3, PTPRE, PUF60, RAB13, RAB14,
RAPGEF5, RBBP4, RCN2, RET, RGCC, RHOBTB3, RIPK4, RNF128, RRM1, RUFY3, S100B, SCAF4, SCGB1A1, SCN3B, SCNN1B, SDC2, SELL, SEMA5A, SFPQ, SFTPA2, SFTPB, SH2B3, SIK1, SLBP, SLC1A1,
SLC20A1, SLC25A37, SLC26A2, SLC26A3, SLC2A1, SLC4A1, SLC4A4, SPRY2, SPRY4, ST3GAL5, STC1, STEAP3, STX1A, TAL1, TBL1X, TBL1XR1, TCF7, TCIM, TFDP1, TFPI2, TFRC, TGFBI, THBD, TMEM164, TMEM50B,
TMPO, TMPRSS2, TMPRSS4, TNC, TNFRSF11B, TNFRSF21, TNIK, TPH1, TRAF3, TSPYL5, TUBB, UGT2B17, WDR1, XPO7, YBX3, YWHAH, ZBTB18, ZDHHC6, ZMIZ1, ZNF331, ZNF586

Down-regulated or lower (246):
LRP1, AMIGO2, OPTN, BMP4, S100A8, SYT1, COX17, KRT23, NSDHL, PERP, GSAP, LAMP1, ANO1, ADH1B, GZMA, HECA, MFAP5, PLCB1, SLC1A3, FBLN1, CHMP4A, MYBL1, CLU, ATP6V1D, HSD11B1,
SLC47A1, CHST15, CD52, ROBO1, ADAM12, NXN, TMT1A, UPP1, ARHGAP29, ITGB1BP1, RNF43, LEPR, ST6GALNAC2, OSBPL8, IL17RB, GASK1B, INSIG1, IFT20, SERPINA5, MPPED2, ZDHHC11, MCOLN1, SFRP4, SLAMF1, ARHGEF3,
MT1E, VTCN1, DEPTOR, DNAJC10, MT1H, RBM6, CES1, FABP4, HERPUD1, SFRP1, S100A9, ALDH2, CCL20, PLIN1, MT1X, PRF1, MT1F, AZGP1, S100A10, CSTA, TSC22D3, BCAT1, TLR4, PENK, DDIT3,
DESI2, VLDLR, PKP4, UCKL1, NEFH, TCEA2, KLK8, HOPX, CST3, DEPP1, VWF, STX3, WDR44, MSLN, VPS35, LILRB4, NFIL3, GALNT3, LDLR, SEL1L3, MYCN, MDK, COL14A1, GZMB, CYP3A4,
EPCAM, DDHD2, GAS6, C6, SCGB1D2, ALDH1A1, REG3A, FCGR2B, DDIT4, GCH1, CCNG2, PBX1, LGR5, CRCT1, LRRC15, GAS1, GNLY, OSR2, PLK2, RPS6KA2, RAMP1, BASP1, CUTA, WASHC4, ECM1,
LGALS1, MICB, ACAA2, MECOM, C7, RABAC1, ITFG1, BEX1, CRIP1, TRPS1, NKG7, SHTN1, AOX1, PTGIS, HNMT, ANXA3, NPC2, LYZ, LYPD1, OSBPL10, ADAM9, DMXL1, SULT1C2, CHRDL1, RARRES2,
TNFSF4, SAT1, GSTA1, ASPN, UPF3A, SOAT1, HEXB, GSTK1, KLK5, PLBD1, LGALS3, CD70, ANXA4, SEPHS2, ESR1, COMP, NEU1, VPS28, GATA6, SNX2, GC, NSG1, TBC1D9, MS4A4A, SDC1,
RRBP1, PHF11, MEIS1, THBS1, CRY1, SOX17, TMPRSS3, CD46, DACH1, CAPN2, FZD10, AQP9, IFI27, MDFIC, MUC16, CYP1B1, RRAGC, S100A6, SERPINB2, MYO6, CCL19, DRC9, IFITM2, SERPINB1, DCN,
PCK2, SERPINE2, OGN, LCN2, FBN1, CCL5, CTSV, SLPI, PDGFC, SULT1A1, CAST, HLA-F, MSX1, CFI, VNN1, MEIS2, TLE1, PDGFRL, ATXN1, TM4SF1, CTSB, TPD52L2, STC2, RESF1, PLCB3,
CCN5, CFB, ATP6V0E1, EMX2, NUPR1, SCGB2A2, ANXA2, ADIPOQ, CILP, GALNT1, S100P, DAAM1, RBP1, KLK10, PEG10, NHERF1, PKP2, DHRS1, CRABP2, CALB1, VOPP1
